Gene set: Transcriptional Responses Children Sickle GSE139912 2
Species: Homo sapiens
Database: Enrichr library RNAseq Automatic GEO Signatures Human
Study: GSE139912
Set type: genes differentially expressed between conditions of a GEO RNA-seq study

Up-regulated or higher (250):
AATF, ABHD16A, AC011380.8, ACOT9, ADAM17, ADAM9, ADAP1, ADM, AGTRAP, AIF1, AIM2, ANXA2, ANXA5, AP3S1, APH1A, APOL2, ARPC1B, ASCL2, ATP6V0D1, AUP1, AURKAIP1, B3GALT4, B4GALT5, BATF, BAX,
BLVRA, BRMS1, C10orf105, C11orf98, C3AR1, CALML4, CARD16, CARD17P, CASP1, CASP4, CASP5, CASP7, CBR1, CCHCR1, CD14, CD2BP2, CD63, CHCHD1, CHKB, CHKB-CPT1B, CIMAP1B, CLIC1, CLTA, CNIH4, COA6,
COLGALT1, COMMD5, COPG1, COQ8B, CORO1B, COX5B, COX8A, CTSZ, CUEDC2, CYBA, CYTH4, DAPK3, DBI, DDAH2, DDX41, DEGS1, DHRS7B, DHX16, DNAJC5, DNASE1L1, DOK1, DRAM1, DRAP1, DSE, DUSP3,
EDEM2, EIF4H, ELMO2, ELOVL1, EMILIN2, ENO1, EPSTI1, ESRRA, FBXL19, FBXO6, FCER1G, FCGR1A, FCN1, FDPS, FFAR3, FIBP, FLVCR2, GALK1, GAPDH, GCH1, GLA, GLIPR2, GLRX, GMPR2, GNS,
GOLPH3, GPR108, GPR84, GSDMD, GTF2F1, H4C9, HAVCR2, HK3, HTRA2, HYAL2, IDH1, IDNK, IER2, IFI30, IFI35, IFITM1, IFITM2, IGFLR1, IRF7, IRF9, ITGB2, JUNB, KCTD5, LAMP1, LAMTOR2,
LGALS1, LILRA5, LMAN2, LMNB1, LMO2, LMO4, LRPAP1, LSM6, LYPLA1, MAD2L1BP, MAD2L2, MAPK11, MAPK14, MAPK3, MBD2, MCMBP, MCTS1, MED8, MICB, MILR1, MLX, MPDU1, MRPL28, MRPL44, MS4A6A,
MTHFD2, MTX1, MVP, NDUFAF1, NDUFS2, NFKBIA, NFKBIE, NIT1, NUDT22, OGFR, OTUB1, PABPN1, PANK2, PAQR4, PARP10, PEPD, PGK1, PHF23, PIK3AP1, PIM3, PIP5K1A, PLBD1, PLIN3, PLSCR1, POMP,
PPM1M, PPP4C, PRDX3, PRELID1, PSMA4, PSMA6, PSMB10, PSMB8, PSMB9, PSMC2, RAB24, RAB32, RAB35, RAB5IF, RHBDD3, RNF114, RNF135, RNF31, RP11-497H16.7, SAMSN1, SART1, SCO2, SCPEP1, SERTAD1, SFT2D1,
SIL1, SIRT7, SLC15A3, SLC27A3, SLC39A1, SLC39A13, SLC49A3, SLX1A, SMARCD2, SMARCD3, SMCO4, SNX12, SOCS3, SQOR, SRSF9, STARD3, STAT5A, STX10, STX12, STX4, SYNGR2, TAP1, TINF2, TIPE2, TMEM165,
TMEM60, TMX1, TNFRSF14, TNIP2, TOM1, TOMM40L, TPM3, TRIM21, TRIM22, TRIM69, TSPO, TUBA1B, TYMP, UBE2Q1, UBE2S, UNC93B1, UPP1, USF1, VAV1, VMA12, VPS16, WSB2, ZBTB17, ZFYVE19, ZNF787

Down-regulated or lower (250):
RP11-226E21.4 ASAH2B FOXO1 RP11-496H1.1 NATD1 KHDRBS2 RP11-1264N5.1 ANGPTL1 BRD4 HRH4 WASF2 PZP LRP10 PIK3R2 PURA GRAMD1C ANKRD20A5P COBLL1 RP11-471L13.3 FTO STRAP AGO3 KIAA1328 SATB1 PDE2A
PLVAP SLC44A2 RP4-635A23.3 RP11-18B3.2 A2M E2F2 CDK12 HOOK1 HECTD3 PTPN2P1 COL16A1 ABI2 TMEM45A ZNF83 TP53INP2 TANC2 AMOT UBXN7 ANKRD36 ATP9B CDH2 ARID1B ANKUB1 CASS4 CACNB4
TTC3 DST PABIR2 SDK2 TAS2R14 OTUD4 PATJ FSIP2 ADK STXBP4 CNR2 CEP126 WDPCP PPP3R1 EFCAB6 ZNF805 TNS1 SPEF2 RANBP10 ATP6V0C ZNF385B UCP2 JAZF1 PCBP1 WASF3
ADD1 ZMAT1 MTFR1 HUWE1 MARF1 EMBP1 VDAC2P2 DYNC2H1 KPNA5 VSIG2 ICA1L CPSF6 MT-ATP6 SEC14L3 SSBP2 CCNI THEM5 MICAL2 KCTD9 FOXJ3 NUP88 PZP2P MBD5 FOXJ2 WDR26
HTR2B TAS2R12P KIT CCN3 RBM26 GPM6B SOX2 NFAT5 KANK2 TIGD3 TMEM117 SCAI TBC1D19 ZNF37BP AGAP7P TIAL1 LRRC34 MT-CYB PLEKHA1 NPIPB5 RP11-677N16.1 DAP LRRC7 WNK1 MYBL1
MT-ND5 TMEM245 TBC1D25 MT-ND4 ZNF66 SPDYA DGCR8 CTD-2666L21.1 SLC24A1 SLC7A5 CDC14A NBEA PLCD4 HEXIM1 TUT4 JMY SLC38A4 EIF4EBP2 TAS2R19 RRM2P3 PSMF1 RCAN3 CYSLTR2 ZNF528 APELA
KLHDC8A ZNF507 RIMKLBP2 PCBP2 COL10A1 ZNF248 OR2W3 RFFL RP11-1023L17.1 ENAH METTL16 DTX4 CCDC124 TNKS ZKSCAN8 ZNF891 FILIP1L RFX3 MAP2K5 IP6K1 ALDH5A1 BRAF MAP2K3 GRINA B3GALT2
CAPN5 BTBD7 KCNAB1 RAB5B SBNO1 ALDH8A1 BACH2 ZNF737 FBXO46 MT-ND1 MDM4 ZFP36L2 MAP1LC3B NPIPB4 HEMK2 NFIA NR3C2 ANKRD36C ZNF529 RNF144A ATG13 MT-ND2 RP11-611O2.3 ZNF721 ADAM28
STUM BP-2189O9.2 MARCHF6 UBE3B ACKR2 PAQR3 HS3ST2 SMG1P1 RP11-231N9.1 RAB3IL1 UGT2B11 SIK3 MMP24OS MYO9A GNL3L ZNF808 ADGRE3 NDE1 APPL2 YLPM1 ADAMTS5 ZDHHC15 ZNF573 ZBTB20 RP11-529H22.1
ANGPT1 ZNF395 DACT3 ATOSA PNPLA2 THAP12P7 GPR22 SERTAD2 MT-CO3 AC007000.10 KMT2A RPS6KA5 ATP1B2 ST6GALNAC4 WBP2 RP11-22B10.3 HBG1 SHPRH POLL TAS2R64P RP11-16E23.4 BCL2 TMEM182 FAM117B AC007256.5
